Altretamine-13 mg/kg in Corn Oil-Rat-Liver-1d
Rattus norvegicus, Enrichr library DrugMatrix

Set type: genes differentially expressed in rat or human cells and tissues after a compound
Resource: https://ntp.niehs.nih.gov/drugmatrix/

Up-regulated or higher (316):
Acox2, Cd302, Ca3, Akap4, Sar1b, Mat1a, Vps29, Hal, Pcyt1a, Rab5if, Ehhadh, Bola1, Tmem256, Atp1b1, Mif, Mst1, Ifrd1, Lamtor1, Cyp2c6, Pnrc1, Dhrs1, Slc6a18, Grpel1, Kynu, Dapk1,
Sms, Gjb1, Rps19, Agt, Serpina3n, Sephs2, Glrx3, Clcn1, Acsl4, Hsd17b12, Ugdh, Hspe1, Prdx1, Adora1, Apoa2, Ugt2b15, Slc38a3, Rps10, Exosc4, Gdf15, Cyb5a, Ube2r2, Ctsl, Akr7a3, Pck1,
Ctsh, Hspb8, Rps3a, Amacr, Ndufa3, Nlgn2, Asgr1, Rps5, Gckr, Arg1, Pdlim1, Higd2a, Ang, Adh1c, Srd5a2, Eci3, Hsd17b10, Pabir1, Smpdl3a, Cdc45, Ace, Mrps35, Hadhb, Unc5a, Cd3d,
Chka, Rpl18, Id2, Uqcc2, Hspa8, Fmo5, Cth, Pts, Pth2r, Hsd3b7, Pxmp2, Col5a3, Fh, Mbl1, Gch1, Nr1h4, P2rx7, Mrps28, Abhd14b, Nit1, Ppp4r3a, C9, Eif2s2, Adprs, Ugp2,
Eef1b2, Eef1g, Orm1, Nudt4, Isca2, Macrod1, RGD1561181, Nptxr, Vmp1, Mfsd2a, Glyatl2, Hsd17b6, Crem, Acta2, Prelid1, Slc25a25, Atp6v0b, Rpsa, Banf1, RGD1309362, Ccr5, Cfi, Rcl1, Baat, Tnf,
Fth1, Ethe1, Tpt1, Retsat, Plau, Hacl1, Lipc, C3, Acaa2, Popdc2, Mag, Amfr, Pyroxd2, Ndufs7, Lypla1, Xirp1, Atp5mf, Rps7-ps20, Capn15, Creg1, Suclg1, Ran, Acsl5, Ndufs6, Dcxr,
Foxa3, Rai14, Lcat, Lamtor2, Polg2, Apcs, Prodh1, Cenpi, Acaa1b, Gdf11, Masp2, Fcgrt, Fgb, Rps17, Srsf5, Nob1, Uqcrh, Reep6, G6pd, Cisd1, Pklr, Enc1, Nupr1, Nqo1, Gadd45gip1,
Ndufb8, Ccl22, Adi1, Mpst, Atf3, Pfdn1, Ltap1, Eef2, Decr1, Pdcd6, Ephx1, Kmt2b, Tsku, Ccng1, Myd88, Selenow, Gchfr, Hp, Dstn, Akr1d1, Tusc3, Rida, Gabarap, Lurap1l, Rpl35a,
Sertad1, Ces1e, Zfp638, Hibadh, Cstb, Nop10, Gnmt, Slc25a3, Nr0b2, Rab38, Trappc6a, Gsr, Ubald1, Ndufb7, Pbld1, Tmed9, Herpud1, Rest, Sds, Cyp3a23-3a1, Ghr, Cox10, Rab11a, Cldn3, Ppp1ca,
Vwf, Ets2, Fah, Adra2b, Ypel3, Acly, Mtor, Use1, Icam1, Kif2c, Slc7a9, Rpl32, F10, Gstm1, Gsta3, Apoc1, Tat, Stard10, Atp5f1c, Aadat, Wbp2, Adra1b, Mrpl43, Dpf1, Tst, Dusp2,
Serpina3c, Gc, HIST1H4B, Serpina3m, Clta, Insig2, Prph, Rnase4, Mgat3, Grhpr, Ndufa5, Pianp, Haao, Psma6, Fbp1, Hand1, Alas1, Tmem205, Cd14, Ninj1, Psmb4, UGT1A6, Dpys, Rbis, Pkd2,
Etfb, Btg2, Itih3, Proc, Bach1, Atp5mc1, G6pc1, Pfdn2, Rab29, Sap18, Tmt1a, Tnfrsf12a, Cd63, Araf, Trap1, Mrpl15, Psma2, Zfp536, Bsg, Acp3, Tpsb2, Capn6, Aox1, Gatad2b, Mdh2,
Arf5, Map2k5, Hdac1, Sod1, Gstt3, Isg20l1, Glul, Naxd, Emc3, Ccs, Cyp3a18, Mrpl14, Farsb, Nipsnap1, Rpl6

Down-regulated or lower (284):
Aadac, Abcc6, Abhd2, Abi1, Acad8, Acadl, Acadm, Acads, Acsl1, Acsl3, Acss2, Adhfe1, Adipor2, Adora3, Adtrp, Ahcy, Aif1, Akr1a1, Akr1c14, Alb, Alcam, Aldh3a2, Ammecr1l, Apoa1, Asic3,
Atp13a1, Atp5mc2, Atp5mc3, Atp6ap2, Avpr1a, Azgp1, Bckdhb, Bfar, Bri3, C13h1orf115, C18h18orf32, C1qa, C1qc, C4bpa, C4bpb, C5l1, Canx, Cavin3, Ccdc47, Ccl6, Cd74, Cdc50a, Cdh17, Cdipt, Cdv3l1,
Chmp5, Clic2, Cmpk1, Cnot8, Coa5, Copa, Copb2, Cops4, Cops9, Cox7b, Cpb2, Creld2, Csad, Ctdsp1, Ctsf, Ctss, Cxcl12, Cxxc5, Cyp2c11, Cyp2e1, Cyp2f4, Cyp51, Ddc, Dgat2, Diaph1,
Dlc1, Dnajc9, Dnpep, Dpyd, Dynll1, Dynlt3, Egfr, Ei24, Eif5, Enpep, Enpp2, Enpp3, Erlin1, Esd, Fabp1, Fabp7, Fads1, Fads2, Fahd2a, Fasn, Fetub, Ftcd, Furin, G0s2, Gamt,
Gars1, Gbe1, Gdi2, Ghdc, Gjd2, Glod5, Gnb1, Gnpnat1, Gpha2, Gsta2, Gucy1b2, Gys2, Hao2, Hmgcs1, Hmgn1, Hnrnpm, Hrg, Hsd17b2, HSD3B, Hspa5, Idi1, Inpp5b, Insyn1, Isyna1, Itih4,
Jade1, Kank1, Kcna2, Kgd4, Pnp, Lage3, Lamp2, Ldha, Ldhal1, Lman1, Lmbrd1, LOC120101643, LOC120102456, Lrp1, Maf1, Mal2, Maob, Me1, Mgat4b, Mgst1, Micos10, Mpc1, Mpp1, Mrfap1, Mrpl17,
Mrpl28, Mrps23, Mrps5, Msmo1, Mtarc1, Mtarc2, Mvd, Mvk, Nedd4l, Nedd8, Nnt, Nrep, Nsdhl, Ola1, Osgin1, P4hb, Pacc1, Papss2, Park7, Pdia3, Pdia4, Pecr, Pemt, Pgap6, Pgk1,
Pgrmc1, Phb2, Pigr, Plac8, Plg, Plpp3, Pmvk, Pon1, Ppp1cb, Prdx4, Prkd3, Prodh2, Psma4, Psmb3, Pxmp4, Rbbp7, Rbm10, Rbp1, RGD1565889, Rhot1, Rpl10a, Rpl12, Rpl23, Rpl39, Rps11,
Rps15, Rps20, Rps6, Rps8, Rrp7a, RT1-Da, Sc5d, Scarb1, Scp2, Sdcbp, Sdhb, Sec22b, Sec63, Selenof, Selenop, Serf2, Serp1, Serpind1, Sert1, Shmt2, Sigmar1, Slc10a1, Slc16a1, Slc22a18, Slc22a7,
Slc25a30, Slc27a2, Slc40a1, Slco2b1, Smpd1, Snrnp25, Snx5, Sorbs2, Sparc, Spcs3, Spp2, Sptbn1, Srd5a1, Stac3, Stag1, Stmn1, Stt3b, Sult1a1, Sult2a1, Dst, Sypl1, Tacr1, Tars1, Tbca, Tcp1,
Timm8a1, Tln2, Tm9sf2, Tmcc2, Tmed2, Tmed7, Tmem14c, Tmem97, Tmpo, Tollip, Tprg1l, Trappc13, Tsen34, Tuba1b, Tubb4b, Txn1, Txndc15, Tyrobp, Uba2, Upb1, Uqcrc2, Urah, Uso1, Usp38, Vdac2,
Vegfa, Vkorc1, Vps51, Vrk3, Wfdc2, Xpo7, Xylb, Zfand6, Zfp36l1
